Organism: Homo sapiens
Source: Harmonizome dataset Tahoe Therapeutics Tahoe 100M Perturbation Atlas
Set type: drug perturbation
Association: gene-drug perturbation associations by differential expression of gene following drug perturbation
Measurement: gene expression by RNA-seq

Increased expression (100):
- TRIO (trio Rho guanine nucleotide exchange factor)
- LDHA (lactate dehydrogenase A)
- KCNMA1 (potassium calcium-activated channel subfamily M alpha 1)
- HSPA5 (heat shock protein family A (Hsp70) member 5)
- HSP90B1 (heat shock protein 90 beta family member 1)
- ABCA1 (ATP binding cassette subfamily A member 1)
- FNDC3B (fibronectin type III domain containing 3B)
- AHNAK (AHNAK nucleoprotein)
- CANX (calnexin)
- SPTBN1 (spectrin beta, non-erythrocytic 1)
- HSP90AB1 (heat shock protein 90 alpha family class B member 1)
- CALR (calreticulin)
- UBC (ubiquitin C)
- ZFP36L1 (ZFP36 like 1 zinc finger CCCH-type)
- BHLHE40 (basic helix-loop-helix family member e40)
- SQSTM1 (sequestosome 1)
- PKM (pyruvate kinase M1/2)
- SOD2 (superoxide dismutase 2)
- AKAP12 (A-kinase anchoring protein 12)
- ERO1A (endoplasmic reticulum oxidoreductase 1 alpha)
- AKT3 (AKT serine/threonine kinase 3)
- MYH9 (myosin heavy chain 9)
- LOX (lysyl oxidase)
- COPA (coat protein complex I subunit alpha)
- MBNL2 (muscleblind like splicing regulator 2)
- CRIM1 (cysteine rich transmembrane BMP regulator 1)
- HILPDA (hypoxia inducible lipid droplet associated)
- RUNX1 (RUNX family transcription factor 1)
- FTH1 (ferritin heavy chain 1)
- P4HB (prolyl 4-hydroxylase subunit beta)
- CYLD (CYLD lysine 63 deubiquitinase)
- DST (dystonin)
- PICALM (phosphatidylinositol binding clathrin assembly protein)
- NDRG1 (N-myc downstream regulated 1)
- CD109 (CD109 molecule)
- ANXA2 (annexin A2)
- FBN1 (fibrillin 1)
- PALM2AKAP2 (PALM2 and AKAP2 fusion)
- GBE1 (1,4-alpha-glucan branching enzyme 1)
- HIVEP2 (HIVEP zinc finger 2)
- YWHAG (tyrosine 3-monooxygenase/tryptophan 5-monooxygenase activation protein gamma)
- TPM3 (tropomyosin 3)
- SERPINE1 (serpin family E member 1)
- SOX9 (SRY-box transcription factor 9)
- NPM1 (nucleophosmin 1)
- ADM (adrenomedullin)
- PLOD2 (procollagen-lysine,2-oxoglutarate 5-dioxygenase 2)
- P4HA1 (prolyl 4-hydroxylase subunit alpha 1)
- AFF4 (ALF transcription elongation factor 4)
- IQGAP1 (IQ motif containing GTPase activating protein 1)
- ZMIZ1 (zinc finger MIZ-type containing 1)
- EGLN1 (egl-9 family hypoxia inducible factor 1)
- PDIA3 (protein disulfide isomerase family A member 3)
- RNMT (RNA guanine-7 methyltransferase)
- FXR1 (FMR1 autosomal homolog 1)
- ATP13A3 (ATPase 13A3)
- PDIA6 (protein disulfide isomerase family A member 6)
- INSIG2 (insulin induced gene 2)
- ZEB1 (zinc finger E-box binding homeobox 1)
- SUCO (SUN domain containing ossification factor)
- DDIT4 (DNA damage inducible transcript 4)
- MDM2 (MDM2 proto-oncogene)
- HELZ (helicase with zinc finger)
- MIMS1 (mitochondrial inner membrane structural 1)
- ETS1 (ETS proto-oncogene 1, transcription factor)
- TSC22D2 (TSC22 domain family member 2)
- TNFRSF10B (TNF receptor superfamily member 10b)
- ELL2 (elongation factor for RNA polymerase II 2)
- ADAM9 (ADAM metallopeptidase domain 9)
- DYRK1A (dual specificity tyrosine phosphorylation regulated kinase 1A)
- NR3C1 (nuclear receptor subfamily 3 group C member 1)
- INSIG1 (insulin induced gene 1)
- ABL2 (ABL proto-oncogene 2, non-receptor tyrosine kinase)
- MB21D2 (Mab-21 domain containing 2)
- PRKAG2 (protein kinase AMP-activated non-catalytic subunit gamma 2)
- RNF24 (ring finger protein 24)
- UAP1 (UDP-N-acetylglucosamine pyrophosphorylase 1)
- CTBP2 (C-terminal binding protein 2)
- ITGB1 (integrin subunit beta 1)
- APP (amyloid beta precursor protein)
- GOLGA4 (golgin A4)
- GADD45B (growth arrest and DNA damage inducible beta)
- BNIP3L (BCL2 interacting protein 3 like)
- MXI1 (MAX interactor 1, dimerization protein)
- YWHAQ (tyrosine 3-monooxygenase/tryptophan 5-monooxygenase activation protein theta)
- ARIH1 (ariadne RBR E3 ubiquitin protein ligase 1)
- HNRNPA2B1 (heterogeneous nuclear ribonucleoprotein A2/B1)
- SPAG9 (sperm associated antigen 9)
- CTNNA1 (catenin alpha 1)
- WAC (WW domain containing adaptor with coiled-coil)
- NAMPT (nicotinamide phosphoribosyltransferase)
- MSI2 (musashi RNA binding protein 2)
- RAB1A (RAB1A, member RAS oncogene family)
- ADAM17 (ADAM metallopeptidase domain 17)
- TNIP1 (TNFAIP3 interacting protein 1)
- KMT2E (lysine methyltransferase 2E (inactive))
- HIP1 (huntingtin interacting protein 1)
- FGFR1 (fibroblast growth factor receptor 1)
- UBA6 (ubiquitin like modifier activating enzyme 6)
- GLS2 (glutaminase 2)

Decreased expression (100):
TMSB10 VIM MT2A PLAT SPARC HLA-B PODXL ADAMTS6 MT1X TPT1 SUCNR1 DIRAS3 NAV1 FN1 CSTB PRSS23 PTMA S100A10 HLA-C ABI3BP HSP90AA1 DCBLD2 ZBTB20 MX2 IFITM1
LMNA SLC38A1 KCNQ5 CALM1 ITGA2 MAP1B COL3A1 SLC39A11 ID1 RPS19 TUBB4B RPL35A S100A4 RNF213 COL1A2 CACNA2D3 CAVIN1 RPLP2 IFI6 IFITM3 CKAP4 FRMD4A B2M CD59 CD81
CTSB S100A6 RPS21 TM4SF1 ARL4C ISG15 ANKRD1 TFPI KRT81 LY6E RRBP1 GAPDH FEZ2 MYADM S100A11 DKK1 RPL23 SORBS2 IGFBP3 PLAUR MYL12B SEMA5A RPL36 CD44 PRRC2C
COX4I1 CELF1 RPS6 MARCKS NUCKS1 BPTF TMEM158 ZMYND8 MYL12A RPS15 ACTG1 TIMP2 RBM25 PSMA7 ZC3HAV1 RPLP1 RPL37A IFIH1 S100A9 SERF2 MRC2 ARPC1B STC1 HNRNPH1 NPR2

Gene set: Infigratinib_A-172
Infigratinib perturbation in A-172 cell line (Tahoe Therapeutics)
